CB-36-TO28_0.01uM
Homo sapiens, Harmonizome dataset NIBR DRUG-seq U2OS MoA Box Gene Expression Profiles

Dose=0.01uM, [(9Z,19Z,21Z)-2,15,17,27,29-pentahydroxy-11-methoxy-3,7,12,14,16,18,22-heptamethyl-26-[(E)-(4-methylpiperazin-1-yl)iminomethyl]-6,23-dioxo-8,30-dioxa-24-azatetracyclo[23.3.1.14,7.05,28]triaconta-1(29),2,4,9,19,21,25,27-octaen-13-yl] acetate (Novartis, 135932822)

Link: https://pubchem.ncbi.nlm.nih.gov/compound/135932822
Set type: drug perturbation
Association: gene-drug perturbation associations by differential expression of gene following drug perturbation
Measurement: gene expression by RNA-seq

Increased expression (2):
FKBP1A, CALU

Decreased expression (1):
COX8A
